# sirolimus-5602

Organism: Homo sapiens
Source: Harmonizome dataset CMAP Signatures of Differentially Expressed Genes for Small Molecules
Set type: small molecule perturbation
Association: gene-small molecule associations by differential expression of gene following small molecule perturbation
Measurement: gene expression by microarray

Increased expression (98):
- TXNIP (thioredoxin interacting protein)
- DEPTOR (DEP domain containing MTOR interacting protein)
- ASB1 (ankyrin repeat and SOCS box containing 1)
- RALGPS1 (Ral GEF with PH domain and SH3 binding motif 1)
- USP27X (ubiquitin specific peptidase 27 X-linked)
- MYL12A (myosin light chain 12A)
- BNIP3L (BCL2 interacting protein 3 like)
- RUNX1 (RUNX family transcription factor 1)
- RPLP2 (ribosomal protein lateral stalk subunit P2)
- TSC22D2 (TSC22 domain family member 2)
- PRB1 (proline rich protein BstNI subfamily 1)
- A2M (alpha-2-macroglobulin)
- CEND1 (cell cycle exit and neuronal differentiation 1)
- IRS2 (insulin receptor substrate 2)
- BEX4 (brain expressed X-linked 4)
- NIPSNAP3B (nipsnap homolog 3B)
- SSPN (sarcospan)
- CFAP410 (cilia and flagella associated protein 410)
- CCNG2 (cyclin G2)
- ING4 (inhibitor of growth family member 4)
- OR10H1 (olfactory receptor family 10 subfamily H member 1)
- ZSWIM1 (zinc finger SWIM-type containing 1)
- SPART (spartin)
- PDLIM5 (PDZ and LIM domain 5)
- GABARAPL1 (GABA type A receptor associated protein like 1)
- CTH (cystathionine gamma-lyase)
- LONP2 (lon peptidase 2, peroxisomal)
- GPR37 (G protein-coupled receptor 37)
- APBA2 (amyloid beta precursor protein binding family A member 2)
- KIF13B (kinesin family member 13B)
- MAFF (MAF bZIP transcription factor F)
- PLEKHF1 (pleckstrin homology and FYVE domain containing 1)
- TIMP3 (TIMP metallopeptidase inhibitor 3)
- PBXIP1 (PBX homeobox interacting protein 1)
- EDNRA (endothelin receptor type A)
- ARID1A (AT-rich interaction domain 1A)
- SLC9A5 (solute carrier family 9 member A5)
- FH (fumarate hydratase)
- EMP1 (epithelial membrane protein 1)
- INHBC (inhibin subunit beta C)
- MPPE1 (metallophosphoesterase 1)
- SH3GL3 (SH3 domain containing GRB2 like 3, endophilin A3)
- PTGER3 (prostaglandin E receptor 3)
- CEL (carboxyl ester lipase)
- SLC34A2 (solute carrier family 34 member 2)
- APOC1 (apolipoprotein C1)
- MOBP (myelin associated oligodendrocyte basic protein)
- COL6A1 (collagen type VI alpha 1 chain)
- SLCO2B1 (solute carrier organic anion transporter family member 2B1)
- TRAK1 (trafficking kinesin protein 1)
- GJA9 (gap junction protein alpha 9)
- LTC4S (leukotriene C4 synthase)
- MTSS2 (MTSS I-BAR domain containing 2)
- EXT1 (exostosin glycosyltransferase 1)
- NPAS1 (neuronal PAS domain protein 1)
- TM4SF4 (transmembrane 4 L six family member 4)
- STON1 (stonin 1)
- HOXA10 (homeobox A10)
- CCRL2 (C-C motif chemokine receptor like 2)
- PGGHG (protein-glucosylgalactosylhydroxylysine glucosidase)
- EFCAB11 (EF-hand calcium binding domain 11)
- RASSF2 (Ras association domain family member 2)
- CDK19 (cyclin dependent kinase 19)
- ACOX2 (acyl-CoA oxidase 2)
- SLC48A1 (solute carrier family 48 member 1)
- MAN2A2 (mannosidase alpha class 2A member 2)
- ECEL1 (endothelin converting enzyme like 1)
- CAMK1D (calcium/calmodulin dependent protein kinase ID)
- IFT27 (intraflagellar transport 27)
- IGFBP5 (insulin like growth factor binding protein 5)
- HLA-DOA (major histocompatibility complex, class II, DO alpha)
- APOBEC3B (apolipoprotein B mRNA editing enzyme catalytic subunit 3B)
- AQP3 (aquaporin 3 (Gill blood group))
- PMEL (premelanosome protein)
- CYLD (CYLD lysine 63 deubiquitinase)
- RORC (RAR related orphan receptor C)
- BUB1 (BUB1 mitotic checkpoint serine/threonine kinase)
- ALS2CL (ALS2 C-terminal like)
- NF1 (neurofibromin 1)
- AFDN (afadin, adherens junction formation factor)
- AGT (angiotensinogen)
- CA5B (carbonic anhydrase 5B)
- CSGALNACT1 (chondroitin sulfate N-acetylgalactosaminyltransferase 1)
- COQ8A (coenzyme Q8A)
- MAP2K5 (mitogen-activated protein kinase kinase 5)
- PSCA (prostate stem cell antigen)
- KLHL24 (kelch like family member 24)
- MXD3 (MAX dimerization protein 3)
- YPEL1 (yippee like 1)
- NDUFB7 (NADH:ubiquinone oxidoreductase subunit B7)
- ADAM12 (ADAM metallopeptidase domain 12)
- FAXDC2 (fatty acid hydroxylase domain containing 2)
- TPMT (thiopurine S-methyltransferase)
- VASH2 (vasohibin 2)
- DRD1 (dopamine receptor D1)
- TSNAXIP1 (translin associated factor X interacting protein 1)
- MXD4 (MAX dimerization protein 4)
- AGAP2 (ArfGAP with GTPase domain, ankyrin repeat and PH domain 2)

Decreased expression (98):
- TGFBR3 (transforming growth factor beta receptor 3)
- ADAMTS13 (ADAM metallopeptidase with thrombospondin type 1 motif 13)
- SSTR4 (somatostatin receptor 4)
- FBXW7 (F-box and WD repeat domain containing 7)
- RIBC2 (RIB43A domain with coiled-coils 2)
- PAK1IP1 (PAK1 interacting protein 1)
- AHCYL2 (adenosylhomocysteinase like 2)
- PRSS22 (serine protease 22)
- NPR3 (natriuretic peptide receptor 3)
- CEP72 (centrosomal protein 72)
- PLSCR4 (phospholipid scramblase 4)
- MAPK8IP1 (mitogen-activated protein kinase 8 interacting protein 1)
- ZNF639 (zinc finger protein 639)
- RGS2 (regulator of G protein signaling 2)
- PPT2 (palmitoyl-protein thioesterase 2)
- NOP2 (NOP2 nucleolar protein)
- C5AR2 (complement C5a receptor 2)
- RELN (reelin)
- IFRD1 (interferon related developmental regulator 1)
- FAM174C (family with sequence similarity 174 member C)
- LOC100286895 (cell division cycle 27 homolog pseudogene)
- BRINP2 (BMP/retinoic acid inducible neural specific 2)
- ZFHX4 (zinc finger homeobox 4)
- PDE8B (phosphodiesterase 8B)
- PITPNM1 (phosphatidylinositol transfer protein membrane associated 1)
- LRRC61 (leucine rich repeat containing 61)
- LY6G6C (lymphocyte antigen 6 family member G6C)
- LTBP3 (latent transforming growth factor beta binding protein 3)
- HROB (homologous recombination factor with OB-fold)
- CORO1A (coronin 1A)
- LZTS3 (leucine zipper tumor suppressor family member 3)
- TUBA3C (tubulin alpha 3c)
- NOL10 (nucleolar protein 10)
- UPP1 (uridine phosphorylase 1)
- ZBTB48 (zinc finger and BTB domain containing 48)
- APOBEC1 (apolipoprotein B mRNA editing enzyme catalytic subunit 1)
- PRSS53 (serine protease 53)
- S100A9 (S100 calcium binding protein A9)
- FHIT (fragile histidine triad diadenosine triphosphatase)
- KLRG1 (killer cell lectin like receptor G1)
- LPAR3 (lysophosphatidic acid receptor 3)
- HS3ST3A1 (heparan sulfate-glucosamine 3-sulfotransferase 3A1)
- GNAZ (G protein subunit alpha z)
- EFHD2 (EF-hand domain family member D2)
- GAN (gigaxonin)
- LRRTM2 (leucine rich repeat transmembrane neuronal 2)
- CHST11 (carbohydrate sulfotransferase 11)
- EFNA3 (ephrin A3)
- MAP6D1 (MAP6 domain containing 1)
- SLC25A28 (solute carrier family 25 member 28)
- CLCN6 (Cl-/H+ antiporter 6)
- GPATCH3 (G-patch domain containing 3)
- UTP20 (UTP20 small subunit processome component)
- CBL (Cbl proto-oncogene)
- DDIT3 (DNA damage inducible transcript 3)
- ZFHX2 (zinc finger homeobox 2)
- RRP9 (ribosomal RNA processing 9, U3 small nucleolar RNA binding protein)
- CHAC1 (ChaC glutathione specific gamma-glutamylcyclotransferase 1)
- MAPKBP1 (mitogen-activated protein kinase binding protein 1)
- RAB3A (RAB3A, member RAS oncogene family)
- HOXB2 (homeobox B2)
- ZXDB (zinc finger X-linked duplicated B)
- CLDN15 (claudin 15)
- GNB1L (G protein subunit beta 1 like)
- ZNF516 (zinc finger protein 516)
- RHBG (Rh family B glycoprotein)
- RNF126P1 (ring finger protein 126 pseudogene 1)
- SPATA2L (spermatogenesis associated 2 like)
- MUC3A (mucin 3A, cell surface associated)
- DOK5 (docking protein 5)
- WLS (Wnt ligand secretion mediator)
- HYI (hydroxypyruvate isomerase (putative))
- FLJ22184
- APLP1 (amyloid beta precursor like protein 1)
- HNRNPA3P1 (heterogeneous nuclear ribonucleoprotein A3 pseudogene 1)
- PARP3 (poly(ADP-ribose) polymerase family member 3)
- CRLF1 (cytokine receptor like factor 1)
- TRAF5 (TNF receptor associated factor 5)
- ZNF204P (zinc finger protein 204, pseudogene)
- CD1A (CD1a molecule)
- ELOA2 (elongin A2)
- SAA4 (serum amyloid A4, constitutive)
- PRPH (peripherin)
- FAM120C (family with sequence similarity 120 member C)
- CACNA2D2 (calcium voltage-gated channel auxiliary subunit alpha2delta 2)
- KRT15 (keratin 15)
- MCOLN1 (mucolipin TRP cation channel 1)
- GALK1 (galactokinase 1)
- OLFML2A (olfactomedin like 2A)
- NPFFR1 (neuropeptide FF receptor 1)
- CEP112 (centrosomal protein 112)
- PIGQ (phosphatidylinositol glycan anchor biosynthesis class Q)
- RNF25 (ring finger protein 25)
- GABRB2 (gamma-aminobutyric acid type A receptor subunit beta2)
- GEMIN8 (gem nuclear organelle associated protein 8)
- KRT31 (keratin 31)
- INO80D (INO80 complex subunit D)
- NOL6 (nucleolar protein 6)
